AA-56-KV80_10uM
Homo sapiens, Harmonizome dataset NIBR DRUG-seq U2OS MoA Box Gene Expression Profiles

Dose=10uM, Almorexant, Orexin OX-1 Antagonists;Orexin OX-2 Antagonists targeting HCRTR1, HCRTR2 (Novartis, 23727689)

Link: https://pubchem.ncbi.nlm.nih.gov/compound/23727689
Set type: drug perturbation
Association: gene-drug perturbation associations by differential expression of gene following drug perturbation
Measurement: gene expression by RNA-seq

Increased expression (4):
- ATP6V0B (ATPase H+ transporting V0 subunit b)
- RPS13 (ribosomal protein S13)
- SERF2 (small EDRK-rich factor 2)
- CD63 (CD63 molecule)

Decreased expression (5):
- TMED9 (transmembrane p24 trafficking protein 9)
- ABCF1 (ATP binding cassette subfamily F member 1)
- RDH11 (retinol dehydrogenase 11)
- SYNCRIP (synaptotagmin binding cytoplasmic RNA interacting protein)
- IMPDH1 (inosine monophosphate dehydrogenase 1)
